Organism: Homo sapiens
Source: CM4AI KOLF21J CRISPRi Gene Perturbation Atlas, Harmonizome

Up-regulated genes (122):
- ZNF140 (zinc finger protein 140)
- TTC1 (tetratricopeptide repeat domain 1)
- RIOK2 (RIO kinase 2)
- B4GALT4 (beta-1,4-galactosyltransferase 4)
- NUDT10 (nudix hydrolase 10)
- STIM1 (stromal interaction molecule 1)
- PDP1 (pyruvate dehydrogenase phosphatase catalytic subunit 1)
- LRP1B (LDL receptor related protein 1B)
- NRXN1 (neurexin 1)
- CCDC93 (CCC complex scaffolding subunit CCDC93)
- ARFGAP2 (ARF GTPase activating protein 2)
- DIAPH1 (diaphanous related formin 1)
- PDXK (pyridoxal kinase)
- DSCAM (DS cell adhesion molecule)
- CCDC9 (coiled-coil domain containing 9)
- ZNF182 (zinc finger protein 182)
- CCDC85A (coiled-coil domain containing 85A)
- IFNAR1 (interferon alpha and beta receptor subunit 1)
- TLCD5 (TLC domain containing 5)
- ZNF627 (zinc finger protein 627)
- FANCE (FA complementation group E)
- NPTX1 (neuronal pentraxin 1)
- ZNF10 (zinc finger protein 10)
- LIMK2 (LIM domain kinase 2)
- GNAO1 (G protein subunit alpha o1)
- RAB39B (RAB39B, member RAS oncogene family)
- ADAMTS3 (ADAM metallopeptidase with thrombospondin type 1 motif 3)
- FAM110B (family with sequence similarity 110 member B)
- COQ3 (coenzyme Q3, methyltransferase)
- MTRES1 (mitochondrial transcription rescue factor 1)
- ZNF385C (zinc finger protein 385C)
- KLF7 (KLF transcription factor 7)
- H2BC15 (H2B clustered histone 15)
- AGFG2 (ArfGAP with FG repeats 2)
- C5orf24 (chromosome 5 open reading frame 24)
- FYCO1 (FYVE and coiled-coil domain autophagy adaptor 1)
- OSTF1 (osteoclast stimulating factor 1)
- IGF1 (insulin like growth factor 1)
- USHBP1 (USH1 protein network component harmonin binding protein 1)
- SLC2A10 (solute carrier family 2 member 10)
- JCAD (junctional cadherin 5 associated)
- NDUFAF1 (NADH:ubiquinone oxidoreductase complex assembly factor 1)
- FAM185A (family with sequence similarity 185 member A)
- GPRASP2 (G protein-coupled receptor associated sorting protein 2)
- TMEM63A (transmembrane protein 63A)
- DISP3 (dispatched RND transporter family member 3)
- CLEC2D (C-type lectin domain family 2 member D)
- CDO1 (cysteine dioxygenase type 1)
- PAK3 (p21 (RAC1) activated kinase 3)
- H2BC5 (H2B clustered histone 5)
- GCNT4 (glucosaminyl (N-acetyl) transferase 4)
- COL4A4 (collagen type IV alpha 4 chain)
- GRIK1 (glutamate ionotropic receptor kainate type subunit 1)
- CLDN18 (claudin 18)
- PKN3 (protein kinase N3)
- FAAH2 (fatty acid amide hydrolase 2)
- WSCD1 (WSC domain sialate O sulfotransferase 1)
- KLHL2 (kelch like family member 2)
- ZNF484 (zinc finger protein 484)
- TMEM38A (transmembrane protein 38A)
- PCNT (pericentrin)
- COQ10A (coenzyme Q10A)
- NFATC4 (nuclear factor of activated T cells 4)
- MRI1 (methylthioribose-1-phosphate isomerase 1)
- RPUSD1 (RNA pseudouridine synthase domain containing 1)
- PPP6R2 (protein phosphatase 6 regulatory subunit 2)
- PTCHD1 (patched domain containing 1)
- TESK1 (testis associated actin remodelling kinase 1)
- CACNA1D (calcium voltage-gated channel subunit alpha1 D)
- MAST2 (microtubule associated serine/threonine kinase 2)
- EFCAB13 (EF-hand calcium binding domain 13)
- ZBTB38 (zinc finger and BTB domain containing 38)
- LAMA3 (laminin subunit alpha 3)
- NABP1 (nucleic acid binding protein 1)
- NFKB2 (nuclear factor kappa B subunit 2)
- M1AP (meiosis 1 associated protein)
- NDUFB2 (NADH:ubiquinone oxidoreductase subunit B2)
- NBEAL1 (neurobeachin like 1)
- GCNT1 (glucosaminyl (N-acetyl) transferase 1)
- STIMATE (STIM activating enhancer)
- BSDC1 (BSD domain containing 1)
- ZNF892 (zinc finger protein 892)
- TOR1A (torsin family 1 member A)
- MEIS3 (Meis homeobox 3)
- WDCP (WD repeat and coiled coil containing)
- SP2 (Sp2 transcription factor)
- CRIPT (CXXC repeat containing interactor of PDZ3 domain)
- MXD1 (MAX dimerization protein 1)
- MFSD6 (major facilitator superfamily domain containing 6)
- LRRC34 (leucine rich repeat containing 34)
- ZNF699 (zinc finger protein 699)
- ANXA3 (annexin A3)
- ESRP1 (epithelial splicing regulatory protein 1)
- MARCHF2 (membrane associated ring-CH-type finger 2)
- GNG2 (G protein subunit gamma 2)
- POU5F1B (POU class 5 homeobox 1B)
- ARHGAP39 (Rho GTPase activating protein 39)
- PCK2 (phosphoenolpyruvate carboxykinase 2, mitochondrial)
- AUTS2 (activator of transcription and developmental regulator AUTS2)
- STX3 (syntaxin 3)
- ZFP2 (ZFP2 zinc finger protein)
- ZNF557 (zinc finger protein 557)
- EFHC1 (EF-hand domain containing 1)
- SCAMP5 (secretory carrier membrane protein 5)
- PAM (peptidylglycine alpha-amidating monooxygenase)
- WDR49 (WD repeat domain 49)
- WDR19 (WD repeat domain 19)
- ZNG1C (Zn regulated GTPase metalloprotein activator 1C)
- HINFP (histone H4 transcription factor)
- PRDM4 (PR/SET domain 4)
- EMC9 (ER membrane protein complex subunit 9)
- GXYLT2 (glucoside xylosyltransferase 2)
- SDE2 (spliceosome associated SDE2)
- DET1 (DET1 partner of COP1 E3 ubiquitin ligase)
- TVP23B (trans-golgi network vesicle protein 23 homolog B)
- PYROXD1 (pyridine nucleotide-disulphide oxidoreductase domain 1)
- ACSM3 (acyl-CoA synthetase medium chain family member 3)
- TBCK (TBC1 domain containing kinase)
- CARF (calcium responsive transcription factor)
- TESC (tescalcin)
- COQ2 (coenzyme Q2, polyprenyltransferase)
- MPPE1 (metallophosphoesterase 1)

Silenced gene: SEC22B
